Organism: Homo sapiens
Source: Harmonizome dataset Tahoe Therapeutics Tahoe 100M Perturbation Atlas
Set type: drug perturbation
Association: gene-drug perturbation associations by differential expression of gene following drug perturbation
Measurement: gene expression by RNA-seq

Increased expression (100):
MYH9 PLEC GPRC5A EFHD2 RPL3 CUL4B CEMIP PRELID2 ESYT2 MSN KRT6A NUMA1 HSP90B1 TRIO KTN1 LUC7L3 DLG1 BLCAP RPS2 NCOR2 ARGLU1 RAB6A FNIP1 MINDY2 PDK3
MCL1 ANLN TINAGL1 C1D EHBP1L1 GATA6 FHIP1A CENPF TNS4 YEATS2 SLC45A4 DOCK5 SLCO4A1 PNISR UACA TNIP1 AUH KIF16B PRKRIP1 EPHA2 RPL21 CAPRIN2 CPNE1 ANKH FAM13A
SLC6A6 ADD1 TNFRSF10D INPP5A MNMIP1 PDE8A TMF1 FLOT1 INSIG2 LAMA5 BET1 PLEKHA1 GPBP1L1 ZCCHC7 COL5A2 TRA2A BNIP3L HERC3 TFG OSBPL2 NBEA PRRG1 TMEM165 FLNA KDM4B
HELZ CDK19 RPS25 FSCN1 CYB5R3 BRD2 ITCH DOT1L PDLIM1 UBAP1 TOP2A CACNB4 TNFAIP2 ANGPTL4 RBM26 SRP54 FBXO42 P4HA1 CEP250 HNRNPA1 ANK1 PPFIA4 JPH2 BRD10 ANKRD33B

Decreased expression (100):
TIMP3, CD55, LMO7, SULF1, MTSS1, PALM2AKAP2, ENO1, IL1RAPL1, DPYD, PDE4D, RAI14, GAPDH, LDHA, TPT1, EXT1, CD44, AHNAK, SULF2, ST3GAL6, PODXL, ABI3BP, CAV1, ANXA2, HLA-E, UBC,
PDLIM5, RASAL2, MACF1, LAMC2, DDX60L, FOXP1, OSMR, FTH1, SCD, RABGAP1L, ZEB1, SLC35F3, KCNK1, PLS3, RIGI, DOK5, PGK1, ERC2, FOXO1, PALLD, CANX, PSD3, PTK2, MECOM, ASPH,
AOPEP, ATP1B1, HSPA5, GNB1, SAMD9, KLF5, POTEF, CALB1, HSPG2, NDRG1, RAB7A, ARPC5, LOC112694756, SMYD3, WARS1, STC1, TMSB10, ADAMTS6, DDX17, TXNRD1, JMJD1C, ZMYND8, BZW1, IFIT3, MYOF,
ZC3HAV1, NEK7, PARP14, UTRN, CDK6, ACTN4, MYO10, FUT8, ASAP1, IFITM1, PRRC2C, ZNFX1, ALCAM, ABL2, ANO1, EIF4G3, TAGLN2, HSP90AA1, BRIP1, THBD, SQLE, GNAQ, LAMC1, CDH11, CALU

Gene set: Edoxaban (tosylate monohydrate)_Hs 766T
Edoxaban (tosylate monohydrate) perturbation in Hs 766T cell line (Tahoe Therapeutics)
